Gene set: BRD-K11558771_-666_A375_6.0_h_10.0_um
Species: Homo sapiens
Database: Harmonizome dataset LINCS L1000 CMAP Signatures of Differentially Expressed Genes for Small Molecules
Set type: small molecule perturbation
Association: gene-small molecule associations by differential expression of gene following small molecule perturbation
Measurement: gene expression by L1000 assay

Increased expression (26):
MMD, CDKN1A, 1060P11.3, SAT1, SLC46A3, LEF1, GLRX, CLDN3, NAT1, PRKCZ, CYFIP2, ARL6IP5, JMJD6, SCNN1A, GCA, TSPAN13, NRGN, GPRC5A, HSPA1A, CD55, RAB2A, CD9, SLC1A1, SORL1, TNFRSF1A,
MPZL1

Decreased expression (14):
- AKAP8 (A-kinase anchoring protein 8)
- BEX1 (brain expressed X-linked 1)
- CIRBP (cold inducible RNA binding protein)
- COL3A1 (collagen type III alpha 1 chain)
- GRWD1 (glutamate rich WD repeat containing 1)
- GSAP (gamma-secretase activating protein)
- IGFBP3 (insulin like growth factor binding protein 3)
- KEAP1 (kelch like ECH associated protein 1)
- OBSL1 (obscurin like cytoskeletal adaptor 1)
- PPFIBP2 (PPFIB scaffold protein 2)
- SUV39H1 (SUV39H1 histone lysine methyltransferase)
- TRD (T cell receptor delta locus)
- TRDV3 (T cell receptor delta variable 3)
- VTCN1 (V-set domain containing T cell activation inhibitor 1)
